Organism: Homo sapiens
Source: Harmonizome dataset CMAP Signatures of Differentially Expressed Genes for Small Molecules
Set type: small molecule perturbation
Association: gene-small molecule associations by differential expression of gene following small molecule perturbation
Measurement: gene expression by microarray

Increased expression (98):
ABCA11P, ABCF2, ACOX2, ADAP1, AGRN, ANKRD12, ANO10, APOL2, ARNT, ASGR2, ASPSCR1, ATF6B, AXIN1, BICD1, BMP7, C6orf62, CCS, CMAHP, COPS8, COQ6, CREM, CRK, CSF2RA, CTNNBIP1, CWC25,
DBR1, DENND4C, DLG5, DNAAF2, DNAH3, DNAJB5, DSTYK, DZIP1, E2F3, EEF1D, EGR2, EIF1, EMILIN2, ERMAP, ERN2, EXT2, GSTM1, HMGA2, HNRNPM, HOXA10, HTATSF1, ICAM2, IDI2-AS1, IFI44L, INA,
ITM2B, KCNA3, KCNS1, KLF13, LILRB3, LINC00115, LRRK1, LUC7L3, MTCL2, MTMR1, MYL12A, NFKBIL1, OLAH, P2RY6, PARG, PDLIM7, PEX26, RARS1, RNFT1, RNPS1, RPL37A, SEMA4C, SGCB, SGSM3, SIGLEC7,
SLC20A2, SLC25A11, SLC6A8, SLK, SNAI1, SPN, SRCAP, SRD5A1, STOM, SUGP1, TAPBP, TBC1D2, TIAM2, TMOD1, TPM2, TSPYL2, TTLL1, TUBG2, ZBTB40, ZFP36L1, ZNF107, ZNF254, ZNF667

Decreased expression (99):
APOBR, ARHGAP12, ASTE1, BIN3, BTBD2, C1QTNF3, C6orf47, CARD9, CD74, CHST10, CLDN15, CLN6, CPAP, CPNE7, CRY2, CTSD, DEF8, DHTKD1, DNAJC1, DUSP8, DZANK1, ECI2, FANCC, FKBPL, GABPA,
GNL1, GPR85, GSTM2, GTF3C5, H2BC10, HPS6, ICAM4, IFI30, IFNAR1, IFT46, IFT81, IRX5, ITGA2, KCNMB1, LAIR2, LILRB1, LIMD2, LINS1, MAGEB2, MAPKAPK5, MBD5, MDM4, MICOS10P1, MINDY3, MOCS3,
MRGBP, MRM1, MRPL17, NPM3, NRBP1, NUDT2, OCEL1, P2RY2, PAFAH1B2, PDGFD, POLR3E, PRAF2, PROCR, PRR4, PRR7, PTCD2, PTDSS2, RAB17, RAD54L2, RNF122, RNF126P1, RRS1, S1PR4, SARS2, SCYL2,
SHPK, SLC2A6, SLC41A3, SLC9A8, SNX16, STARD8, TAOK1, TEC, TESK1, TFEB, THEM6, THOP1, TIMM50, TOR4A, TRMU, UEVLD, USB1, USP19, USP39, VPS39, ZDHHC11, ZNF304, ZNF32, ZNF536

Gene set: sulfadiazine-1852
